Gene set: SEMA6C
Species: Homo sapiens
Database: Harmonizome dataset LINCS L1000 CMAP CRISPR Knockout Consensus Signatures
Description: sema domain, transmembrane domain (TM), and cytoplasmic domain, (semaphorin) 6C. This gene encodes a member of the semaphorin family. Semaphorins represent important molecular signals controlling multiple aspects of the cellular response that follows CNS injury, and thus may play an important role in neural regeneration. [provided by RefSeq, May 2010] (NCBI Entrez Gene Database, 10500)
Link: https://ncbi.nlm.nih.gov/gene/10500
Set type: gene perturbation
Association: gene-gene associations by differential expression of gene A following perturbation of gene B
Measurement: gene expression by L1000 assay

Increased expression (249):
JCHAIN, TM9SF3, GNAS, CEBPA, ID1, SPINK1, SIRT3, GAPDH, ASNS, CHAC1, OLFM4, PDGFC, PEG10, CD40, ANO10, TOX, PLBD1, GALNT3, DLK1, FZD6, CHI3L1, MAGEA3, KRT7, H1-0, TMEM106B,
FABP1, SSR4, LGALS3, NCOA4, KYAT3, FOLR1, SQLE, MYOF, STC2, GLOD4, SOX9, CTSE, SERPINA1, TIMM9, CXCL10, MT2A, MET, DSP, LRRC17, EREG, JUNB, MB, SLC26A3, SRD5A1, MT1F,
RPS5, HNMT, ADD3, CDH1, SGCE, ALB, JAG1, LY96, GATA6, SORL1, GGH, TSG101, SARS1, SFTPB, MBOAT2, VEGFC, AKR1B10, CDH13, ELF5, SLC39A4, MT1G, TACSTD2, SC5D, ALCAM, MT1E,
MSLN, ENTPD1, SEMA3C, CTSV, PRSS3, NIBAN1, CSRP3, CEMIP, SLC35A3, DKK1, PCP4, ARNT2, ID3, AKR7A2, MRPL40, APLP2, MRPL33, MT1H, HMGCS2, GALNT1, MINPP1, XK, MAGEA12, FUCA1, TM4SF1,
TSPAN8, FEZ1, KRT18, DRG1, MTX2, ARF4, TIMP1, NMU, LGALS4, SMCO4, TCTN3, POU2AF1, SERPINB5, AREG, STK38L, DEFB1, BIK, HEY1, GPN1, IDH1, AOC1, TSC22D1, PBLD, FNTA, FASTKD3,
TMEM176B, BDNF, ADAMDEC1, CREB1, DIRAS3, EFR3A, CXCL13, MS4A3, ALDOB, VTCN1, KLK5, SOCS2, MT1HL1, SOX11, SCG5, SOS2, AVPI1, SERPINE2, PRSS8, OSBPL2, PSMD10, SH3YL1, BCAS3, FOXF1, PTGER4,
PTN, MOSPD1, RPN2, KCNN4, KRT8, DDIT3, MGAM, ATRAID, PLCB1, IL13RA2, SLC3A2, PFDN4, LMO2, ADSL, EFNB2, PER3, MRPS28, NXT2, CTSH, CXCL11, IL1R1, DHRS1, CRABP1, RAD23B, TENT4A,
THYN1, DYNLRB1, UQCR10, ANKRD27, SDC4, AGA, ERF, HOXD1, NPC2, RRBP1, MSMO1, BABAM2, MAP3K7CL, SCN3A, UNC45A, ZDHHC4, FBXO34, PADI2, TP53I3, ATF3, AMIGO2, DEFA5, ERLIN2, MOXD1, FGA,
RPA3, BAMBI, LYPD1, DHRS2, BTBD3, PRR16, SLC30A9, KRT15, TMEM176A, OVOL2, CHN2, RNASE6, PFDN5, TPD52L2, STAMBP, WARS1, HDAC1, CYP1B1, EPHX1, FEZ2, CEBPG, MPZL2, PRSS21, PRKCI, FAM3C,
CAB39, ACP3, MARCHF6, CD151, RPS27L, CALB1, CCNC, CHST2, CNIH1, PRKCA, TAGLN2, RAP1A, G6PD, FXYD3, MMP7, EXOSC4, TMEM59, TM4SF4, MTMR11, LUM, REEP5, GHITM, LBH, ARHGAP12

Decreased expression (250):
DNMT3A, ARPP19, SERPINF1, FABP4, APOD, HSPB8, S100A9, GUSBP3, TMSB15A, SORBS1, MAP7, AGTR1, TNC, GAS1, CASP2, SCGB2A2, SCD, TGFBR3, FASN, CELF2, WSB1, PXDN, PIP, SACS, ABCA8,
AEBP1, CXCL1, CXCL14, NPY1R, SYT1, ETNPPL, CARMIL1, BIN1, USP7, SLC39A6, GLUL, PDZK1, MAN1A1, RET, PROM1, HSP90AA1, SDC2, OLFM1, ARHGEF10, LCP1, YBX3, CRYAB, NFAT5, RAPSN, HSD17B6,
CHRDL1, ABLIM1, NUP210, EIF2S3, MTUS1, TCN1, DAPK1, NVL, TMEM47, ATP8B1, GAL, ZBTB20, THBS1, C1QTNF3, STX3, NR2F2, ADH1B, ECPAS, ZNF106, PRR11, NUTF2, SLC1A3, VDAC1, INSM1, AQP3,
MLXIP, PMP22, ADCY9, PDGFRL, HNRNPL, FADS1, HBB, PPP1R1A, MYO5C, MAFB, LYN, PHACTR1, UGCG, SLC15A2, ZNF721, SERPING1, KAZN, PCSK5, SETBP1, TBC1D9, HOXC6, PFKFB3, CAV1, HSPA2, STK10,
KHDRBS3, PALMD, CCNA2, PTK2, ATP1A2, CEP43, OPHN1, DEGS1, STOM, ASRGL1, TFF3, PLAAT3, CALD1, FHL1, GBE1, MFAP5, ZNF160, PAPSS2, KIAA0930, NAA40, DCLK1, PSD3, BICD2, MICAL1, MFHAS1,
LPCAT1, MYLIP, TMEM63A, SREBF1, HMG20B, ENPP1, DBN1, KCND3, S100A8, NOTCH2NLA, ENO2, OAS3, CTBP2, MYO1B, CASP10, PGAM1, NELL2, HS3ST2, ADCY1, CRY1, NETO2, ASPA, SASH1, SLC1A1, CDK2,
FEN1, C6, FBXW12, CCN2, ITSN1, SCGB1D2, SCUBE2, NBPF10, XAF1, TFF1, MAPT, AP1S2, CUX1, RUFY2, SPTBN1, SPARCL1, ALDH1A3, SAFB2, TSPAN12, SDS, IL17RB, SEMA6A, DPYSL2, CHST1, SLC27A2,
RBPMS, CXCL8, TNFAIP6, SERPINB4, TCIM, SLC20A1, HERC1, PNN, MAN1C1, RGS4, HSPA1A, MBD1, CSAD, TBC1D8, ESR1, MGLL, ZC3HAV1, GNA14, BASP1, IFI6, PLA2G2A, CDC42SE1, ACKR3, SRSF10, BAG1,
CARD8, EIF4G1, LUC7L3, ISG20, H1-2, DKFZP586I1420, FCGR3B, NKX2-1, HAUS2, DIP2A, APOE, KAT6A, VPS37B, FBLN2, HMGB3, GLCE, THBD, LIMCH1, BPHL, CBX1, PRKCB, PROCR, SNCA, TXNIP, RBM25,
NQO2, S100A7, ABHD2, CCR1, FSCN1, KIF23, TMEM268, PNISR, JPT1, PRP4K, PCLAF, RBM6, NIP7, CHP1, NAT1, FBLN5, CCND2, HAUS6, COL1A1, SYNE1, HEATR1, TTC39A, PLA2G4C, STATH, HOXC10
